# MFAP1

Organism: Homo sapiens
Source: CM4AI KOLF21J CRISPRi Gene Perturbation Atlas, Harmonizome

Up-regulated genes (369):
A4GALT, ABCB6, ABCF1, ABITRAM, ACADM, ACMSD, ACTL10, ACTRT3, ADCY7, ADGRA2, ADORA2B, AFAP1, AGA, AHNAK, AK7, ALDH8A1, ANKMY2, ANKRD33B, ANO7, ANXA3, AP3B2, APOBEC4, ARMH1, ASGR1, B9D1,
BCKDHA, BEGAIN, BGN, BMP2, BNIPL, BSX, C10orf67, C12orf60, C14orf93, C16orf54, C1orf35, C1orf53, C1QTNF12, C1R, C20orf96, C3orf62, C9orf153, CA4, CADM1, CADM4, CAPS2, CASKIN2, CASP10, CASZ1, CCDC196,
CCDC40, CCHCR1, CCP110, CCSAP, CD160, CD7, CD82, CDK5, CDKL4, CFAP95, CHKB, CHST7, CKMT2, CLCN2, CLCN7, CLK2, CMTR2, CNIH2, CNPPD1, COL27A1, COL6A2, COMMD9, COP1, CORO2B, CPT1C,
CRB2, CSF2RA, CTF1, CYP2U1, CYRIA, DDIT4L, DEFB134, DENND1C, DHX58, DKK3, DLGAP3, DMGDH, DMWD, DNAAF11, DNAH2, DNAH3, DNAI1, DOC2A, DONSON, DUOX1, DYRK2, E2F2, EBF1, EEF1A2, EFCAB6,
EFNA1, EIF5AL1, ENTREP3, EPHA8, EPHX1, FA2H, FABP3, FAM194C, FAM228B, FAM234B, FBXO44, FEM1C, FGF14, FLT3, FSBP, FSTL4, GALT, GARIN1B, GAS2L1, GCNA, GEMIN2, GGT1, GIN1, GLP1R, GNAZ,
GNPTG, GOLT1A, GPC1, GPR139, GRK4, GRK5, GTPBP2, H2AC21, H2BC8, H4C5, HIP1R, HLA-DOB, HMBS, HTD2, HTRA1, IFT81, IL17RE, IL6ST, ILRUN, INTS6L, IQCH, IRS1, ISOC1, ITGA2B, ITPRIP,
KCNN3, KCNQ1, KCNQ4, KCTD5, KDELR3, KIAA1614, KLC4, KLF11, KLK13, KMT2B, KNDC1, KREMEN1, LHFPL5, LIMS2, LIN7A, LIPI, LMLN, LONRF2, LRCH2, LRP1, LRP11, LRRC7, LSM11, LTB, MAMSTR,
MAPK7, MAPRE3, MARS2, MDP1, MEI4, MFSD11, MGAT2, MIDEAS, MKRN2, MKX, MMP24, MNMIP1, MOCS1, MOSMO, MSL1, MTMR1, MUC19, MYMX, MYOCD, NAA40, NACA2, NAPB, NCAM1, NCR3LG1, NDRG4,
NEURL1, NFKB1, NIN, NME4, NME9, NPIPB12, NPR1, NPTX1, NSMCE3, NUAK2, NUDT13, NUF2, OPRM1, OTUD6A, OTX1, PAN2, PBX4, PCBP2, PCDHAC1, PCDHB3, PCSK1, PDHX, PHF2, PIGM, PIK3R5,
PINK1, PLBD2, PLEKHA2, PLEKHA4, PLEKHG4, PLP2, PLPPR5, PNKD, POLG, PPEF1, PPIP5K1, PPP3R1, PRR16, PRR7, PRRG2, PRTG, PSMB9, PTRH1, PXDNL, RAB25, RABIF, RALGDS, RASGRP1, RBKS, RBP2,
RDH12, RFTN1, RHCE, RHOBTB2, RILP, RNASEH2C, RNF175, RPP40, RSPH10B, RTL4, SAP30L, SAXO4, SERP2, SERTM2, SETDB2, SH2B3, SH2D3C, SH3BP5L, SHANK3, SHB, SHISA4, SKAP2, SLC10A1, SLC10A3, SLC12A1,
SLC12A6, SLC26A6, SLC35A1, SLC37A2, SLC43A2, SLC5A12, SLC5A2, SLCO4C1, SMCR8, SMIM24, SMIM47, SNAI1, SNAI3, SNX33, SOX21, SPAG1, SPAM1, SPATA31H1, SPDYA, SPNS2, STAMBPL1, STUM, SULT1C4, SUPT3H, SUSD4,
SYT3, TCEAL3, TCF24, TDRD5, TELO2, TGFB1, TGFBI, THAP12, THAP2, TMEM18, TMEM198, TMEM220, TMEM229B, TMEM43, TMPRSS11D, TMPRSS2, TPP1, TRIM14, TRIM63, TRMT10B, TRPV1, TRPV4, TSKU, TTC13, TTLL3,
TUBG1, TUFT1, TZMP1, UBALD2, UCP3, UGT2B7, UGT3A1, UPP1, USHBP1, USPL1, VIPAS39, VPS51, VSTM2B, VWA3A, VWC2, WASHC3, WBP2NL, WDFY4, ZBED5, ZDHHC11B, ZDHHC12, ZDHHC5, ZDHHC6, ZDHHC8, ZFP62,
ZFYVE28, ZNF224, ZNF263, ZNF324, ZNF347, ZNF382, ZNF394, ZNF433, ZNF449, ZNF45, ZNF564, ZNF674, ZNF711, ZNF772, ZNF799, ZNF8, ZNF829, ZNF844, ZSCAN9
